Organism: Homo sapiens
Source: Harmonizome dataset LINCS L1000 CMAP Signatures of Differentially Expressed Genes for Small Molecules
Set type: small molecule perturbation
Association: gene-small molecule associations by differential expression of gene following small molecule perturbation
Measurement: gene expression by L1000 assay

Increased expression (108):
COXFA4L2, TES, P4HB, DEPTOR, PRUNE2, PDIA4, LAMP2, HYOU1, PTX3, SLC2A6, CHAC1, TMEM45A, OPN3, ABCB6, MANF, KDM3A, SERPINE2, AK4, NT5E, ATP1B1, ABHD4, SLC12A8, SYNGR3, ADD3, KRT23,
BNIP3L, PLIN2, CTH, IL32, ADM, SHMT2, CD38, PGM1, ASNS, DDIT3, TM2D1, DNAJC10, TNFAIP8, VEGFA, LGALS8, SOD2, GATA6, SORBS2, GALNT1, HERPUD1, EDEM1, NDRG1, DDIT4, CD58, SPART,
WIPI1, GABARAPL1, NFIL3, TNFAIP6, PCK2, SEL1L3, IFRD1, NIBAN1, SLC16A4, NAMPT, INSIG2, TSC22D3, PLPP3, S100A8, VCAM1, 1060P11.3, QPCT, GALNT7, PTP4A1, PLAAT3, STC2, DNAJB9, UCHL1, CYP1B1, HMOX1,
LPAR2, GLIPR1, TNFAIP3, P4HA1, SLC16A3, PSAP, NPTX2, DAD1, MAP7, MAN1A1, SCRG1, SPAG4, LARP6, S100A9, VLDLR, CASP3, CNIH1, MYC, MBNL2, GARS1, BNIP3, HILPDA, PLOD2, VIM, ENO2,
SLC1A4, BHLHE41, ELANE, ACSL1, GLRX, HSPA13, GULP1, PNMA2

Decreased expression (31):
ISG15, SFN, NPIPB3, CCND1, JPT1, HELLS, BST2, ZBTB20, ABHD2, XPO7, TNS3, RAB11FIP1, COL3A1, MAGEA3, PODXL, ALDH3B2, CD93, FABP5, PRKCD, HPGD, FBXO11, CYP4B1, DLG5, KRT19, LPL,
UCP2, IFIT1, BEX3, KRT4, RPS11, GPNMB

Gene set: BRD-K21064560_-666_MCF7_6.0_h_10.0_um
